Organism: Homo sapiens
Source: CM4AI KOLF21J CRISPRi Gene Perturbation Atlas, Harmonizome

Up-regulated genes (350):
NAGS, OR52N2, CRYZ, SMARCA2, GNGT2, OIP5, ZNF404, CPM, ABCA12, GDPGP1, PALM2AKAP2, RIMS3, FCER1G, FOXL2NB, MYL5, RPL12, KCNK4, COL7A1, FCGR2A, SMIM31, KRTAP5-7, TBC1D3L, CCNDBP1, ZNF221, SYNPO2L,
PADI4, AEBP2, EEF2K, TMEM225B, XKRX, KCNH1, SMIM36, KRABD5, CD47, HDAC9, TMPRSS7, DGAT2, MAB21L2, SPRYD3, CDC34, NMT1, FOXP3, CPTP, TUBB4A, MLANA, MAFB, SLC12A5, ATG4A, PSEN2, PNLIPRP1,
F10, PAX7, TCF24, P2RY12, GNG3, PF4V1, TNFSF13, FERMT3, ESYT2, RNF222, PLAA, CHRNB2, GMFG, NARS1, PRRT1, ACSL6, SCN1B, TNIP3, BIN2, GP1BB, LDOC1, WNT3A, GTSF1, HUS1B, FGF18,
TP53INP2, POU3F1, VSTM2B, ELFN2, CFAP144, TBX22, ULK1, CNNM1, RTN4RL1, ARHGEF1, ZIC3, C22orf15, CYP1B1, NRSN1, NTNG2, GPR75, IFIT2, TBX10, CFAP43, EVI2A, AADACL3, BNIP3, GPATCH8, CARMIL3, RPS2,
WWOX, HSCB, RIIAD1, CFAP65, ABCA6, AVPR1A, GPR34, TMEM229A, WWC3, CASP7, THSD1, FSIP2, MBD5, UBAP1L, KEL, ADAMTSL2, VN1R1, POU2F3, NPY, GRIN3B, GXYLT1, GHRHR, OR2A12, P2RY11, PSMG3,
ID4, IFITM1, DNAAF10, PDE6B, SERPINA10, LSP1, PCDHGA1, MT1X, PARP12, RASSF9, CERS3, PRB2, PES1, C1orf167, S100A2, TMEM272, EIF1, TMEM26, PDGFRA, SEMA3B, YARS1, TERB2, ZNF430, ABHD1, DOK7,
ANKRD7, DPP7, SFTPD, ZNF695, SERPINB4, MIS18A, C2orf72, CUBN, DROSHA, ZNF491, SLC9A2, SYCE1L, GLUL, DDTL, RORC, COL8A2, RPS12, OR52A5, MISP3, CD164L2, RSPH6A, YDJC, RNASE7, CTSS, ANXA11,
HSD17B1, SYT13, NIBAN1, ARMCX6, CXCL17, ELP3, PIK3IP1, G0S2, CCDC121, TRIM17, ZNF488, GRHL3, PHF10, CALHM2, TPM1, ADGRG3, RPS25, RPL8, CD200R1, S100G, CHD9NB, PTPRR, LTF, LCMT2, CRYGA,
HIBCH, SRMS, RALGDS, DEAF1, NPM2, RPS27, RHBDD2, GNLY, CLDN34, ECM2, TTLL10, EPHA5, DAPL1, HNMT, ZFAT, ADAP1, DDX43, ZMAT4, GUCY2D, XPNPEP2, MEPE, EMILIN1, PRR18, CRIP2, PMPCA,
KCNJ10, N4BP2L1, OR56A3, CCL5, ZNF774, NPNT, KCNA5, MTURN, EZH1, ACTRT3, IFI27, TPRA1, ERG28, ELOA2, ABLIM3, ZNF350, PTGER4, TBCC, RPL35A, HACD2, WDR7, MAGED4, TDRKH, CNTN6, DCDC2B,
LOX, PFN4, CFAP44, TM4SF20, IL36R, C1QTNF9B, NUDT8, ZNF554, ZYG11A, TAF6L, SEMA4F, RASD1, CCDC158, LGR4, PSPN, HMX1, ABI3BP, NCF2, FBXO4, PDE1A, IRX4, ATXN7L2, ABCB11, TGM2, MRC1,
IRX5, KIFC2, TRIL, SPATA31G1, CHP2, DACH2, SIRT3, ANXA1, UBE2V2, MSRB2, MRM3, SEMG1, COG7, GPR12, ADGRD1, GRPEL2, JOSD2, BIK, SLC49A3, FBP2, SCRG1, OSBPL9, IL17D, NIFK, SPACA9,
INCA1, PRMT1, PLA2G5, SLC9B1, RPS24, MATN1, PLCL2, GABRD, DCST2, C6orf52, TMEM255A, B9D2, EDN1, KIRREL2, CRYAA, PLAAT3, DUSP9, NAT1, CDNF, HTR3E, GRK3, VAMP5, UNC93B1, RPL26, VPS72,
LRRC69, PTX3, PRSS55, TOP1MT, LYZL6, CAPSL, NXPH4, TMPPE, RPL41, EBF2, PRR4, FNDC7, SEZ6L, NEDD1, GOLGB1, MYO15A, AZI2, POTEI, UNC93A, EPHA8, TMPRSS3, SMAD9, AKAP9, ZNF804B, ZNF699

Silenced gene: MRPS33
